# AA-12-SS68_0.1uM

Organism: Homo sapiens
Source: Harmonizome dataset NIBR DRUG-seq U2OS MoA Box Gene Expression Profiles
Set type: drug perturbation
Association: gene-drug perturbation associations by differential expression of gene following drug perturbation
Measurement: gene expression by RNA-seq

Dose=0.1uM (Novartis)

Increased expression (2):
- MYL6 (myosin light chain 6)
- TMEM258 (transmembrane protein 258)
